CPC008 VCAP 24H-ncgc00185087-01-10.0
Homo sapiens, Enrichr library LINCS L1000 Chem Pert

Set type: genes differentially expressed after treatment with a drug or compound
Resource: https://clue.io/

Up-regulated or higher (18):
ATP2B1, TCF20, COCH, PKP3, TCF12, EPS8L1, C1QB, ALPG, C1QA, CCNA2, CDKN2A, KAT8, CA5BP1, STUM, MYL9, PLEKHH3, HOOK2, ALDOB

Down-regulated or lower (17):
- ADRA1A (adrenoceptor alpha 1A)
- CD86 (CD86 molecule)
- CDK2 (cyclin dependent kinase 2)
- DFFB (DNA fragmentation factor subunit beta)
- DNAJC4 (DnaJ heat shock protein family (Hsp40) member C4)
- DNAJC9 (DnaJ heat shock protein family (Hsp40) member C9)
- EPHX2 (epoxide hydrolase 2)
- FEZ2 (fasciculation and elongation protein zeta 2)
- HNRNPH2 (heterogeneous nuclear ribonucleoprotein H2)
- LOX (lysyl oxidase)
- NOP14-AS1 (NOP14 antisense RNA 1)
- PRKACA (protein kinase cAMP-activated catalytic subunit alpha)
- PTMA (prothymosin alpha)
- SGF29 (SAGA complex associated factor 29)
- TENT4A (terminal nucleotidyltransferase 4A)
- UBE3B (ubiquitin protein ligase E3B)
- UBE3C (ubiquitin protein ligase E3C)
